TYROBP
Homo sapiens, Harmonizome dataset LINCS L1000 CMAP CRISPR Knockout Consensus Signatures

TYRO protein tyrosine kinase binding protein. This gene encodes a transmembrane signaling polypeptide which contains an immunoreceptor tyrosine-based activation motif (ITAM) in its cytoplasmic domain. The encoded protein may associate with the killer-cell inhibitory receptor (KIR) family of membrane glycoproteins and may act as an activating signal transduction element. This protein may bind zeta-chain (TCR) associated protein kinase 70kDa (ZAP-70) and spleen tyrosine kinase (SYK) and play a role in signal transduction, bone modeling, brain myelination, and inflammation. Mutations within this gene have been associated with polycystic lipomembranous osteodysplasia with sclerosing leukoencephalopathy (PLOSL), also known as Nasu-Hakola disease. Its putative receptor, triggering receptor expressed on myeloid cells 2 (TREM2), also causes PLOSL. Multiple alternative transcript variants encoding distinct isoforms have been identified for this gene. [provided by RefSeq, Mar 2010] (NCBI Entrez Gene Database, 7305)

Link: https://ncbi.nlm.nih.gov/gene/7305
Set type: gene perturbation
Association: gene-gene associations by differential expression of gene A following perturbation of gene B
Measurement: gene expression by L1000 assay

Increased expression (249):
GAPDH, PUF60, TUBB2A, SELENOP, POLG2, RPS4Y1, ZBTB18, PTK2, COL4A5, STEAP1, FAM3C, ENPP2, CYC1, PCP4, CNN3, SLC15A2, RPS5, YBX3, ALDH1A2, EREG, GPR183, CHKB, GGA1, CEP15, GABRP,
GLO1, LGALS1, SERPINF1, ALDH6A1, BCHE, XRCC6, SDHAF3, TRMT5, AKR1B1, TIMM22, SNCA, LGR5, TMC5, ACTG2, NIBAN1, TUBA1A, CNTNAP2, KRT2, ANPEP, PRMT1, ATP6V0E2, PTN, RAMP1, NUSAP1, IGFBP2,
CAPZB, TM7SF2, ALDH3A2, HOXB2, CS, ACP3, CRLF1, GCLC, HMGN2, EIF3L, FLOT1, RANBP1, CNN1, ECI2, RFC3, CSRP3, TMEM231, HNMT, ODC1, ACP6, H2AX, YME1L1, LRIG1, RLN1, CCNB1IP1,
DDOST, RAB27A, HMGB1, TSPAN7, RPL29, PGC, S100A2, PGAP3, GSAP, NFATC3, CBX6, PPP1CB, ZDHHC6, P2RY14, PSMB3, PEA15, TENM1, SPTSSA, IDE, PTGER3, PCGF2, RPL10A, GLB1L2, ASRGL1, KRT1,
CCNA2, NES, APLP2, KCNMB1, AARS1, MIPEP, EMX2, SPART, PFN2, FASN, ACTL6A, HAL, NCAM1, SLC2A4RG, PLN, SLC25A1, SLC47A1, CROCCP2, KLHDC3, ADK, PSRC1, RAPSN, ATP5F1B, ELOVL5, ADGRA3,
DCXR, RARRES1, RUBCNL, UBE2E3, DES, IFITM3, CTSH, FTO, GSTT1, RNH1, CNPY3, ATP8B4, PSMD3, ENO1, HCRT, UBL3, COL18A1, FXYD1, SERBP1, PI4KA, HMGB2, CBY1, PRPS1, LILRA4, SPRY1,
PHB2, CD36, DPT, KCTD14, PRKRA, REG3A, KHDRBS3, CD99, COL4A6, PLCB1, VTCN1, FGR, OVGP1, ATP11B, MPP1, SGMS1, DSC1, DCLK1, NQO1, SRC, GSTA4, STK38L, SRSF7, NCAPD3, MYCL,
POSTN, IGFBP1, CD200, SOX9, IGFBP5, ADSL, SMARCA1, AGPAT5, ESD, DEPP1, FRY, TOM1L1, AQP9, ANGEL2, CXCR4, ACTB, PFKL, SRP9, PIK3R1, RNF41, GPR37, GCA, SPARCL1, SUCLG1, SERPINA3,
TMEM254, AP1S2, CCND2, MED22, ARHGAP26, ILF2, CST3, HSD17B4, BOP1, LORICRIN, BPHL, EIF3D, PRDX2, MAP2K6, TNC, KIF1B, SNU13, DEK, SRSF1, CADPS2, FZD5, OAT, SLC37A4, CAMK1, SNRPB,
CTNNBIP1, WDR7, FCER2, SETMAR, PTP4A3, MCM6, POLE2, CPA3, COL21A1, CDSN, RORA, RPN2, SORBS1, CHCHD2, THAP12, KLK2, A2M, KIF20A, BIRC5, ACACA, KRT5, BCS1L, LCE2B, EFR3A

Decreased expression (248):
S100P RBM34 SGK1 MAP7 JMJD6 GPRC5A MGLL IFI27 HSPA1A MAGEA3 SLPI GLOD4 EEF1A2 TSPAN13 PXDN DHRS2 ASS1 TPD52L1 TFPI2 SLC39A8 AMIGO2 SLC1A1 SIK1 CYBA LGALS3BP
HSPB8 RPS27L CA12 CTSD FABP4 ECM1 IFIT1 SLC31A2 CHST15 RND3 HOXC6 SLC38A1 BST2 CDKN1A HTRA1 MIR22HG SERPINE2 LY96 CLIC5 MT1X TFF1 ISG15 ADM RHOF RHOBTB3
WIPI1 TAX1BP3 IFIT3 RFTN1 STC2 FSCN1 QPRT DOCK9 CDV3 HK2 PPFIA1 ADCY9 ADIRF PLAAT3 BASP1 TM4SF1 THBS2 GOLGA8A ADGRG6 LMO2 MAST4 DUSP5 LAMB1 G0S2 PARP12
ATP6V0E1 KRT7 STAT1 GREM1 RAB8A CORO1C HMOX1 C1QB ITPR3 ABLIM1 POU2AF1 NNMT IER5 CST1 TNFAIP3 SERPINB1 FN1 PFKFB3 NID2 SLC20A1 LAPTM4A CEACAM6 NPAS2 ATP9A CCND3
PLXNC1 MFSD1 ZMAT3 TSC22D2 ISG20 NDNF LIMCH1 PALLD PHLDA1 MX1 CDA AQP3 RGS1 NEAT1 HSPH1 GCH1 P2RX5 HMGCS2 FTH1 BICC1 INHBA CGA TAP1 LXN MALL
IGF1R CRYAB PLEKHM1 DCN HECA SNAI2 COL6A1 DCPH1 KCNJ16 RRAGC PAPSS2 OPTN SLC35D1 KLF10 TRANK1 MT2A ITPRID2 GARRE1 RRAGD MT1H JUP ELF4 CTSA RHOD IFI44
FHL2 ZC3H12A PRRG1 IL1B ADGRG2 S100A11 FXYD5 TUFT1 GRN ARMCX3 DDX21 CRISP3 KLF5 CSRP2 PLK2 PDGFRA SPRR3 ATP8B1 RTCA CCN2 MN1 EPHA2 TNFSF13 FOSB ZC3HAV1
MAGEA1 BGN TFAP2C MT1HL1 PLAUR MAGEA12 RAB9A PPARG SPINT2 MVP SPINT1 BMP2 XPNPEP1 MUC5B CD55 TFRC MCL1 IGFBP4 P4HA2 FXYD3 SPINK2 CXCL14 MRPL34 PDZK1IP1 PRR13
RET IL2RG VAMP8 SLC30A1 TNFAIP2 PIEZO2 CTTN DDX3X AMOTL2 TCN1 HOPX DSG3 IFI16 BIRC2 MKNK2 RUNX1 FOXD1 KRT8 CXCL8 MICAL1 FSTL3 CTSE BTF3P11 LYPD1 GMFG
SMAD3 BCAS1 SERPINB5 DLK1 EEIG1 MTF2 FBP1 SEMA5A ZNF281 LCN2 EHD3 SLC16A4 EVI2A CHST11 HTATIP2 SP110 IL6ST TIMP3 CTSZ TMEM243 MMD FGD6 SSH3
